CMAHP KO mouse GSE16438 sample 448
Mus musculus, Enrichr library Gene Perturbations from GEO

Study: GSE16438
Set type: genes differentially expressed after knockdown, knockout, mutation or overexpression of the named gene
Resource: http://www.ncbi.nlm.nih.gov/geo/

Up-regulated or higher (242):
Hadh Pdcd5 Gm14326 Gm3373 Rpl21 Rpl13a Ndufv2 GM2818 Smpdl3a Apex1 Hars1 Trim63 Akr1a1 Mettl9 Chaserr Rps20 Myom2 Hmgn1 Cnbp Ndufa6 Polr2l Vdac3 Gnl2 Tmem234 Mff
Rpl17-ps9 Atp5mk LOC630855 Pgk1 Taf9-ps Gpx1 Cisd1 Cxcl13 2700079J08Rik Ndufc1 Tnfaip2 Fkbp3 Arl3 Micos10 Ndufab1 Mrpl39 Casq2 Mdh1 Ndufb5 Igkv6-23 Uqcc5 Slirp Psmc4 Srp19 Rpl31-ps17
Uqcrh Ndrg4 Mrps24 Tmem70 Hint1 Rps21 Paip2 Bri3 Rexo2 Atp5if1 Cep85 Sucla2 Tpt1 LOC100044627 Kdg4 Klhl13 Rpl15 Pigp Suclg1 Rpl13 Cd151 Ywhaz Rps28 Plin5 Gm14419
Uqcrb Gm6788 Apoo Tmx1 Hacd1 Igha Ybx3 Akr1b1 Ppia Dusp1 Bag1 Rps8 GM19586 Rpl4 1700091H14Rik Scgb1a1 Tomm5 Gm7536 LOC100503721 Laptm4b Ndufa1 Morf4l2 1700049E17Rik2 LOC100505088 Pkp2
Smyd2 Rps27a Myl2 Qdpr Rpl22l1 Pink1 Exoc6 Gm3150 Uqcrc2 Hspa8 Gm2897 Psmd6 Ndufa5 Ppa2 Gm10268 Pkig LOC100504949 Rbbp7 Ivns1abp Idh3g Cd24a Gsto1 Gm19579 Ppif Ywhab
Zranb2 Cox20 Cox17 Rps11 Ywhaq Tpm4 Hcfc1r1 Lmo7 Bpifa1 Aplnr Kiz Sar1b Cdc14b Ypel2 H2az1 Srl GM19831 Jchain Capza1 Ctnna1 Drg1 Calm2 Cct6a Bex1 Rsph3b
Pdk4 Slc30a9 Ptma Maf1 Gm4076 Gm4354 Morf4l1-ps1 Rpl31-ps12 Bcap31 Srp14 Atp5pb Rpl39 H3f5 Fh1 Tax1bp3 Prpf19 Sdhb Pln Fnta Sptan1 Snrpb Scgb3a1 Ndufb11 Gm13430 Igkv8-30
Oaz1 Asb14 Phlda1 Emc4 Rpl35a LOC624295 Adrm1 Ndufa12 AI503316 Gm20747 Rbm3 Rpl38 Iglc2 Eif1 Cpe Creg1 Rps27rt Atp6v1d Gm13363 Cycs Gm9790 Mpc2 Rps24 Mrpl13 Ankrd1
Prdx1 Snrpe Mndal Ywhae Yars2 Ppp2ca Egr1 GM19420 1200015M12Rik Naa20 Gdi2 Ndufb6 Cox7a1 Cfl1 Pls3 Gm8203 Ran LOC433053 Emc2 Wtap E430024C06RIK Vdac1 Eif3i 5031426D15Rik Lamp2
Selenop Pacsin2 Ldha Tomm20 Rpsa Ppp1cb Mlf1 Chchd10 Actg1 Atp6ap2 Maged2 Pyurf Cox5a Cox6c 3930401B19Rik Rtraf Scgb3a2

Down-regulated or lower (358):
1200016E24RIK, 2210419D22Rik, 4930429F24Rik, 5330406M23Rik, Abce1, Acacb, Acadvl, Acot13, Acot2, Acss1, Acta1, Actc1, Actn2, Actr2, Adam9, Ak1, Akap12, Aldoa, Alkbh5, Alpk3, Amd1, Ank, Ank2, Anp32e, Apold1,
Arglu1, Arhgap44, Arhgef12, Arrdc3, Atp2a1, Atp5f1e, Atp5mc1, Atp5me, Atp5mj, B2m, Bahd1, BC094435, Bcl6b, Brd4, Brd9, Bud31, C3, Cacna1c, Calr, Ccdc43, Ccnl1, Ces1d, Cited2, Ckm, Clic5,
Clk1, Clk4, Clstn1, Clybl, Cmpk1, Cnst, Col4a2, Commd8, Coxfa4, Csde1, Csrnp2, Cst3, Ctla2a, Ctsl, Cyfip2, D9Ertd256e, Dbp, Dcn, Dctn5, Ddit4, Derl2, Des, Dhrs3, Dip2b, Dkk3,
Dnajc25, Dpysl2, Dynlt1a, Echs1, Eef1a1, Egln1, Ehd4, Epas1, Erdr1x, Errfi1, Etfa, Etfb, Ets2, Fat1, Fau, Fbxo11, Flt1, Fosl2, Foxn3, Foxo3, Fus, Fxyd1, Gab1, Gabarap, Gabarapl1,
Gapdh, Gask1b, Glul, Gm10221, Gm10336, Gm10401, Gm10709, Gm11847, Gm12508, Gm16374, Gm5643, Gnb1, Got1, Gpat3, Gpc1, Gpc4, Gpi1, Gpt2, Gpx3, Gsk3b, Gstk1, Gstm1, Hacd3, Hadha, Herpud1,
Hk2, Hnrnpa0, Hsp90ab1, Idh1, Idh3a, Inafm2, Inpp4a, Insig1, Ivd, Jup, Kansl2, Kbtbd2, Kctd20, Kctd6, Kctd9, Kdelr2, Kdm6b, Kif1b, Kmt2a, Kmt2d, Lamc1, Larp4b, Lgals1, Lgals4, Lmod2,
Lmtk2, LOC100503214, LOC100504128, LOC100505027, LOC100505173, LOC106740, Lonrf1, Lpl, Lrrc2, Lrrc8a, Lrtm1, Ly6c1, Lyrm4, Lyz2, Manea, Map3k20, Mbd6, Mccc1, Mcur1, Mef2c, Mgp, Mid1ip1, Mief2, Mknk2, Mlip,
Mmachc, Mrfap1, Mrpl24, Msi2, Msrb3, Mt2, Psap, Mtfp1, Myadm, Myl1, Myl3, Myl4, Myl7, Mylk3, Mylk4, Mylpf, Myoz2, Myzap, Naca, Nap1l1, Nap1l4, Ncoa3, Ndrg2, Ndufa13, Ndufb10,
Ndufb7, Neat1, Nedd4, Nfe2l1, Nfia, Nploc4, Nppa, Nudt3, Nudt4, Oaz1-ps, Ogdh, Osbp, Osbpl11, Ostm1, Otud1, Parm1, Pcp4l1, Pdcd4, Pdk1, Pdss2, Pdzd2, Pfkfb1, Pfkm, Pgam2, Pgm5,
Phlpp1, Pik3r1, Pip4p2, Pkm, Plaat3, Plac9, Plcg1, Plet1os, Poglut3, Pomp, Ppil4, Pptc7, Prickle1, Prkaca, Pros1, Prune2, Prxl2b, Prxl2c, Psmb6, Ptdss1, Ptgds, Ptp4a3, Ptprm, Pttg1, Pvalb,
Pxdc1, Pmp22, Pygm, Qrich1, Rab11b, Rab18, Rabac1, Rack1, Ralb, Rap1gap2, Rapgef2, Raph1, Rb1cc1, Rbm20, Rere, Rgs5, Rhobtb1, Rnf111, Rpl10, Rpl11, Rpl14-ps1, Rpl18a, Rpl19, Rpl27, Rpl28,
Rpl32, Rpl36, Rpl36a, Rpl6, Rpl7a, Rplp2, Rps10, Rps14, Rps15, Rps18-ps6, Rps19, Rps3a1, Rps5, Rrn3, Rsl24d1, Ryr2, S100a1, Saraf, Scd1, Scn4b, Sec16a, Senp3, Ski, Slc2a4, Slc30a5,
Slc35f5, Slc43a3, Smg7, Smim3, Smtnl2, Snrk, Acat2, Sparc, Srsf5, Ss18l2, Ssh2, Stx12, Susd6, Tacc2, Tapbp, Tasor, Tcap, Tead1, Tecpr2, Tecr, Tes3-ps, Tgfbr3, Tgoln1, Thbd, Timp3,
Tmbim6, Tmem117, Tmem14c, Tmem181b-ps, Tmem250, Tnnc1, Tnnc2, Tnnt3, Tob2, Tollip, Tomm34, Trabd2b, Trappc10, Trappc8, Trim56, Trp53inp2, Tspan13, Tspan31, Ttc33, Ubb-ps, Ubl3, Ubqln4, Unc45b, Upf1, Uqcr11,
Uqcrc1, Usp2, Utrn, Vcp, Wdr7, Yod1, Zscan25, Zscan26
